Gene set: SLC6A13
Species: Homo sapiens
Database: Harmonizome dataset LINCS L1000 CMAP CRISPR Knockout Consensus Signatures
Description: solute carrier family 6 (neurotransmitter transporter), member 13.  (NCBI Entrez Gene Database, 6540)
Link: https://ncbi.nlm.nih.gov/gene/6540
Set type: gene perturbation
Association: gene-gene associations by differential expression of gene A following perturbation of gene B
Measurement: gene expression by L1000 assay

Increased expression (250):
CASP10, PTK2, TM9SF3, TNFSF10, ISG15, IFI44L, HLA-DQA1, MX1, DEGS1, SIK1, SOWAHC, BST2, TSPAN8, SFRP4, LYPD1, GAREM1, MICAL2, SPON1, SAMD4A, NVL, IFI27, BMP2, IRF7, OAS3, CCN2,
RGS5, ADGRF5, GNA11, VWF, MSLN, IFIT1, SEMA3C, KLF5, DOCK9, ATF3, ID1, RSAD2, SIDT2, INAVA, CADM1, LIMCH1, ANOS1, EFNA1, GPRC5A, PBX3, SCRIB, PDZD2, IRS2, CXCL10, GAS6,
HERC6, TNFRSF21, ZKSCAN1, JMJD1C, CFB, NFATC3, JAG1, KAZN, EFNB2, MYRF, HBEGF, XIC, TRIB3, CLIC5, TBX3, PUF60, HSPA1A, OAS1, PTP4A3, IFI6, GPRC5B, IFI44, CXCL1, FILIP1L, LPAR6,
ACSL3, HOXD1, LGALS3BP, NPIPB3, DAPK1, GALNT6, IFITM1, INHBA, PGGHG, PAEP, BTG2, PLEKHM1, HSPB8, PELI1, SPOCK2, MDK, TNFAIP2, ZC3H12A, FN1, NCOR2, VNN1, SPATS2L, VAMP8, TPD52, ZNF586,
AGR2, DDX3X, ASS1, H2BC5, EPCAM, STAB1, NOTCH2NLA, FOSB, AMPD3, MXRA5, OLFML2B, PLAU, EXPH5, COL9A2, TCIM, TENT5A, VWA5A, MX2, OLFML2A, SOBP, SIK3, ZMYND8, AMOTL2, COL4A5, ABCG1,
RCBTB2, OSR2, MAF, LAPTM4B, ZEB1, CLEC2B, JAM3, PIEZO1, CTSD, CCDC86, NBPF10, RNF144A, RIGI, WT1, CHST15, IFIT3, KLF13, RGCC, SNAI2, AGRN, MCAM, SPRED2, IGF1, DOCK4, SGMS1,
KLHL21, RAPGEF2, C3AR1, FCGR2A, IFNAR2, MMP10, CTNND1, PEG10, EDNRA, KLK11, USP47, CTSK, IGF2R, ENC1, BIK, TNFRSF17, JUP, CD163, NDNF, BTBD3, C3, ZNF264, TBC1D12, MAN1C1, ABLIM1,
FBXW12, TSPAN15, HELLS, MYOF, NR4A2, KLF4, LAMB3, GDF15, MBL2, ZC3HAV1, PPFIBP2, PRRC2C, TGFBI, HAUS2, TRIO, NUDT4, TRIM8, DGAT1, TMC6, RIN2, HMOX1, QPRT, HSPG2, FOXO1, SCUBE2,
PLXND1, LPCAT1, MGLL, KLF6, SHB, IPO7, CUX1, USP18, SLC43A3, ZMIZ1, BRD4, GAB2, MMP2, RNF19B, TJP2, CD55, AMIGO2, SPAG1, KDR, KCNK1, ARAP2, PUM1, SRGAP3, PARP12, TUFT1,
C1QB, SERTAD2, SEMA4D, BCL3, COMP, SOCS1, UCP2, IL18, H2AC6, C1QA, PMEPA1, RNASE1, COL16A1, IRAK1, INPPL1, RELB, SAMD9, DNAJB2, FBLN2, SOX9, ARHGAP29, IGF2BP3, PARP8, OSBPL10, CHD7

Decreased expression (249):
GLOD4, GAPDH, CSTA, S100A9, S100A8, CD200, LTF, TNC, BEX1, SERPINE2, DNMT3A, GATM, BTF3P11, AKAP7, S100A7, ALB, EREG, GSTA1, TFF1, KRT5, TPD52L1, FAM162A, POSTN, SMAGP, UGT2B28,
FHL1, ALPL, CDH2, RPS5, GLDC, S100A2, TFPI, KRT13, NRN1, IMPA2, TYRP1, IGFBP5, CXCL12, MAGEA3, FGG, MAL, TIMM22, TMEM47, BBOX1, CHI3L1, VSNL1, SPRR3, PITX1, RPS4Y1, AK4,
RPA3, PLOD2, PSMB3, SERPINB2, PRAME, AKR1C3, GGH, PPIH, CRYL1, WIF1, CCNA2, PDZK1, NTS, DCXR, PI3, STC2, DYNLT1, CNN3, KRT6A, ELANE, FABP7, PITX3, PMEL, CIAO3, EMX2,
PCOLCE2, ANXA1, GBE1, RCAN1, PHYH, ZIC1, GCA, PEX11A, SLC17A3, MT1X, SPRR1B, HDDC2, SFRP1, F12, STEAP1, KRT6B, BHMT, CA12, MT3, POLB, IFT52, CDC20, TEX30, MRM3, KRT15,
ATP5F1C, RGS4, ENO2, PKM, PAH, PGAM1, ADH1C, CYB5A, WASF1, EIF1AY, CD69, KDM5D, SLC47A1, SSX2IP, NIT2, CNN1, GPI, CTSG, GTF2H5, VCAM1, AKR1B10, MS4A1, PRR16, PAPPA, PRDX3,
POLE2, CDO1, PCCA, NUDT11, FAM216A, KCNJ16, GSTA4, APMAP, CCL21, PGD, NQO1, IQGAP2, ABHD10, SERPINA3, TLR4, SAP30, RIDA, CNR1, SNRPG, DPY19L2P2, STX7, IFNG, SEPHS1, KCNE4, ELP5,
ITGAE, MT1G, MS4A3, SLC16A4, ITGB3BP, SATB2, SALL1, TSPAN6, DPYS, COMMD10, SUCLG1, FLT3, RIPOR2, TSPO, COMMD8, SUMO3, HILPDA, TDP1, MPHOSPH6, ATG5, GINS1, TFF3, PRDX6, PLCB1, LY6D,
ADH1B, PFDN5, LSM1, GSTM3, FUCA1, MMP9, MPC1, TPM4, PDE8B, ANP32E, GJA1, GSTO1, GLUL, NDUFA3, BDH2, EIF4EBP1, FMO2, GBA3, RPS26, PTTG1, RPL29, SNUPN, DMAC2L, GALNT12, REEP5,
ZNF226, TGIF1, RAB11A, DAXX, GRB14, PDE6D, PDHB, MOCS2, EFCAB11, ATP6V0E2, FGB, SLC25A15, ESD, CIB1, ATRAID, ADH5, FAM149A, SERPINB3, STX8, HEBP2, VLDLR, TMEM158, VPREB3, ABCB1, NRGN,
CD59, DKK4, HSBP1, ACYP2, MAT2B, FOXG1, TP53TG1, DPYD, ARL6IP5, ANKRD46, CST7, BHMT2, HMGB2, SERPINB4, DLGAP5, SLC1A1, QRSL1, NUDT2, NDRG2, COX6B1, CYP4A11, SRPRB, GLYAT, HMGN4
